BRD-K69147598
Homo sapiens, Harmonizome dataset LINCS L1000 CMAP Chemical Perturbation Consensus Signatures

Set type: small molecule perturbation
Association: gene-small molecule associations by differential expression of gene following small molecule perturbation
Measurement: gene expression by L1000 assay

Increased expression (264):
RAB21 RAD51 GPC5 UBAP2 SHCBP1 LIMK2 GRM2 TTLL12 ATF4 SKA1 ATXN7L3B CNNM1 PPCDC SRSF6 CTAGE11P PPY2P NR5A1 HELLS VENTX DDX42 CDH12 TRAIP SNHG14 PPY APBB3
SRY NR5A2 MAGEA11 IVD LOXL3 SERINC5 ALLC CTSV GDPD3 SLC12A2 ADAM2 KCNK13 BRCA2 PLXNB3 IL9 UTF1 KRT85 SLC9A2 MRTFA CENPM BRCA1 PCDH8 ZFAND5 CNTN1 ISOC1
CCDC47 CATSPERZ ADGRE1 PPP1R2C DENND5B NAPA BRD1 PIWIL2 SLC4A8 HIRA TRABD BZW2 APOL5 LRRC3 OR11A1 CAMK4 CRISP2 ACTN3 RHBDD3 MAP2 SPR NUP214 ADGB RPUSD2 ATG3
MAGEC2 MTMR10 PITX3 DNMT3L KLHL4 DENND2A RAD54L2 JOSD1 MCAT NEUROD2 H4C1 OR3A1 HSPBAP1 CASZ1 KRT81 OPRD1 ARIH1 GRIK3 TAB1 VNN2 REEP4 CPNE6 PLXNB2 INSL6 FCF1
R3HDM4 SLC28A2 TRAPPC8 TOM1L2 ADAR ZFAND3 PRKACA ZNF331 ASTN1 CA5BP1 ST13 MAPKBP1 PLIN4 APOBEC2 ANGPT4 POU3F2 FBXO24 CELA2A CHRM3 H2AZ2 INKA2 CELA3B CBX4 CRYBG1 NHERF4
GTSE1 TPR LTB4R GPATCH2 CCIN SNAPC4 IZUMO4 ATP8B3 MORC2 KMT2B CRYBA2 PLA2G2F PRSS50 RLBP1 MOK CAB39 SLC13A4 CCNE1 SLC29A3 CLSPN SLC17A6 GSTA3 TREH OIP5 ENTREP2
LIN28A MC4R KCTD15 BRINP3 CTRC ABCD1 ABHD8 MRPS11 SLC22A8 PDS5B MKI67 SLC5A2 PRMT2IP FOXH1 R3HDM2 CCAR2 OR3A3 SYNGR4 TIGAR CADM1 KCNK12 DCAF15 ADAM29 PCBP3 GAS2
BORCS6 PPP1R1A PPP2R3B RBMXL2 ERC2 FANCI OXCT2 GATA6 GATA4 NALF1 CEND1 AGRN P2RY4 ECE1 CHD1 PLA2G1B TUG1 PAGE1 CALCR STK10 MOS RNF17 GAS2L1 FUBP3 POLR2D
TMEM147-AS1 CALB1 RUSC2 ACTMAP PWAR5 FOXB1 SCAMP5 KHSRP AEN ST8SIA5 MCMBP ARSL CCT8L2 CDON SPMAP2 RANGAP1 DNAH9 MICAL2 PRKRIP1 CPA1 MYO5C BLM OCRL REG1A CBX6
SEZ6L2 PDZD2 ZNF446 YJU2B PKD1P1 TULP2 TMPRSS5 IL1R2 ADPGK RTF1 NARS1 SLC7A4 SREBF1 TDRKH CRYBG3 PIAS1 SLC4A3 USP3 MAGEA4 FRS3 CHAF1A RFPL1 TRIM15 TAF1C LSM14B
EFNA1 CEP55 CDC42EP1 B3GALT1 CEBPB LPIN1 OR2J3 PCDH1 MYRIP LRP1B ARHGEF11 SOX3 KDM6B MLNR

Decreased expression (235):
MAPK13, NDUFA10, ADCY9, FUZ, CPQ, DDHD2, HOXB2, ARHGEF5, RRP8, PHB1, VIM, PRCP, LAMA3, BDH1, KIT, CXCR4, COX8A, PSD3, UBE2C, ARL2, SCP2, PDE1A, HS3ST1, FTL, ADAM28,
KCTD14, CTAGE9, HMGB3, CISD1, RBM7, AQP1, THAP12, SF3B4, SIX1, OGFOD3, UXT, CYTL1, SLFN12, HLA-DOB, TRIM21, GNAL, COX11, GNG11, EXOC2, GPX7, RELN, NME5, CXCL14, SHANK2, TRH,
DDX52, PEF1, HLA-DQB2, PIGK, RRAGB, TBXA2R, MACROD1, TCTN1, PPP1CA, STYXL1, PEX7, PAX8, PIH1D1, ANKRD40, WFDC2, SHB, CCL21, ALG8, DPP3, OPA1, PRDX4, DBR1, BPIFA1, ZNF528, IFT46,
CCL19, LPAR1, PSMB1, SPAG4, NT5E, EGFR, NBAS, FOLR2, ALOX5AP, SPART, HPGDS, PDK1, MAF, TRIM13, RBM4B, MEOX2, EGLN1, PAAF1, METTL8, CD34, MEFV, GSTO1, PKP4, FZD10, F13A1,
CDC14B, TRAK2, SVEP1, TLR2, HOXB5, WFDC1, NIPSNAP2, PPIH, TWSG1, PCOLCE, EDAR, HCP5, LEPR, PLPBP, LSM1, AK5, ECI2, SLC16A4, ZNF274, AHR, HSP90B2P, RTCA, FUT2, VPS41, AHCYL1,
METTL9, CYBA, SLC35B1, DPY19L4, ZNF552, ABCC3, CHRDL1, ASCL1, HOXB3, SERPINI1, ME3, GLRB, RIN2, MRAP, HAMP, MCF2L, CSF1, RYK, MFN1, PHYH, TFCP2, ADCY3, HSD17B10, CGA, PRKAB1,
PLAAT4, PSMB3, TFPI, TOM1L1, EIF3I, EPS8, DHRS1, TSC22D1, EZH2, CFI, LAPTM4B, CFH, PLTP, BCL2, ENTPD3, DRC11, CEL, ZNF606, FBXL2, MYCBP, FYN, PSMB4, CHAD, RAB38, BCL7B,
PDE6B, RAB40B, FAM50B, AIP, MEAF6, SLC12A8, FCGR2B, FN3KRP, CPS1, VPS26C, MPPE1, NR1H3, ITGB5, RPAP3, PSMB10, STK25, SERPINB3, PJA1, TNC, GTF2E2, TNFAIP8, CTSK, KIF2A, RALGPS2, PLPP3,
ACAT1, ZNF135, BTN3A1, DCAF10, TMC6, PCMT1, MRPL48, TRAF5, TM2D1, TFF3, NDUFV1, CEP43, FKBP1B, ICAM3, CD14, GABRG3, CDKAL1, RNASE6, RAP1GAP, EXTL2, NQO1, ACSL5, ITGA9, STAU2, CCL13,
SERPINB6, KAZN, UGCG, AQP5, TBC1D12, NDUFS8, APLNR, NTRK2, LUZP1, DLG1
